# RRM2B

Organism: Homo sapiens
Source: Enrichr library LINCS L1000 CRISPR KO Consensus Sigs
Set type: genes differentially expressed after knockdown, knockout, mutation or overexpression of the named gene
Resource: https://maayanlab.cloud/sigcom-lincs/#/Download

Up-regulated or higher (244):
PLS3, PVALB, KRT14, MX2, PAMR1, UBE2L6, MUC5AC, RAMP1, LPAR6, GPX1, C3, CEACAM5, TBX3, ACTG2, PRUNE2, CD3D, DMAC2L, CDH5, ADH1B, HSPA1A, GPX3, APOLD1, TMEM255A, ICAM2, CXCL8,
CRYAB, TRIM38, RGL1, UCHL1, MAN1C1, GMDS, FN1, CD93, MSMB, CHRDL1, GALNT14, JUP, GSTA4, SEMA3F, MAP4K4, MMP10, RBP4, S100A2, ELK3, VPREB1, MAGEA12, TFPI, GULP1, GCNT3, DEPP1,
LAMA4, COBLL1, OSR2, FOXO1, SVIL, KRT13, LGALS3BP, FABP4, PSMB8, ACKR3, PLLP, ZNF91, STEAP1, PPIC, TRIM29, TRIM22, TDRD7, DCHS1, ADIPOQ, HOPX, CDKN1A, CD9, PALMD, NTS, CHAC1,
MAOA, POLR1D, DMBT1, PSCA, SEMA5A, TPPP3, MAL, SLC6A14, MICA, CORO1A, COL6A3, KDM6A, DES, CD248, ARHGAP6, HSD17B7, KLK11, BGN, COX7A1, CSTA, S100P, FMO2, VAMP8, STK39, REG1A,
NBEA, TSPAN1, ZMYM2, FZD4, INAVA, USP9X, COL5A2, ACSL1, ADAMTS1, CDH1, DDIT3, GDF15, DEFB1, CD36, SERPINB6, HTR2B, RPS4Y1, SST, MAGEA6, ARHGEF3, RARRES2, DNAJB1, ACTA2, PUDP, VGLL4,
CNDP2, CXADR, NSDHL, CYP1A1, RGCC, EPB41L3, TIMP4, OFD1, SLC2A3, MAFB, OXA1L, DHRS7, ADA, EFNA1, MME, S100A11, JAG1, RGS5, IGBP1, ST3GAL5, TJP2, COLEC12, CLEC3B, ID3, OSBPL1A,
DIPK1A, TACC2, MAGEA3, TSPO, GPX2, EGFL6, LYPD1, ITIH5, ASNS, TMEM100, FAM111A, TSPAN8, MX1, KRT5, AGR2, SMC1A, IGLL1, HLA-DQA1, BIRC2, CEACAM6, MCAM, HSPB1, ADGRG2, ABHD2, PIK3CD,
SRPX, NOTCH1, FBLN2, ADGRG6, GTF2H3, PCNA, TUBA1A, AOC3, CCN1, CTSH, GABARAPL1, IRF6, MYH10, LCN2, TRIB2, HSPB8, THBS4, BPIFA1, TBX2, NPR1, CYP4B1, CAST, PLA2G2A, FXYD3, IL1RN,
SERPINB2, ECM1, MAF, TM4SF1, ANXA11, MGP, MAST4, PLAAT3, IFI27, TUBB2A, AKR1C2, HERC6, AQP3, AHNAK2, SCAND1, COG7, ATF3, ARG2, MXRA5, MICAL1, COG5, CXCL1, ROBO1, ADIRF, NDN,
VWF, SPINK1, CES2, QPCT, ASS1, NQO2, UQCRC2, CCND2, FABP6, GSTZ1, VCAN, TUBB2B, SORBS1, KRT20, MAGED1, FBLN1, ZNF185, SCNN1A, TBC1D4

Down-regulated or lower (244):
ADAM19 ADH1A ADORA2B AHCYL1 AKR7A3 ALB ALCAM AMIGO2 ANO1 APLP2 APMAP APOC1 AQP8 ARG1 ARHGAP5 ARNT2 ASPM ATP13A3 ATP6V0A1 ATP6V1B2 ATXN10 BASP1 C4BPA CA12 CA2
CADM1 CALML5 CANX CBFA2T3 CBX5 CCL8 CCNA2 CD40 CD44 CD48 CD58 CDC34 CDKN3 CEACAM8 CELSR1 CHI3L1 CHN1 CIRBP CLDN8 CNIH1 CNNM3 CPVL CRISP3 CRKL CXCL12
CXCL9 CYBRD1 CYP2C8 DCPH1 DDX3Y DEPTOR DGKZ DIRAS3 DLX5 DNAJA3 DNAJB6 DNMT1 DPY19L4 DRAM1 DSE DUT ECT2 EIF3B EIF4G1 ENPP1 EREG ERLIN1 FAIM FBP1 FKBP4
FMO5 FZD6 GALNT10 GAMT GATM GBE1 GC GCH1 GFRA1 GGH GLIPR1 GLUL GPAA1 GPM6A GPR88 GREM1 GUSB HACD3 HBD HLA-DOB HLA-DQB1 HMBS HMGB2 HMGCS2 HNMT
HSD17B6 IKZF1 INPP5A ITGBL1 ITPR1 JCHAIN KCNN4 KDM5D KIF14 KRT23 KRT7 LAMP5 LAPTM4B LIG1 LMNB1 LMNB2 LMO3 LRRC31 MAD2L1 MAP3K5 MAP7 MCUB MFHAS1 MGAT4B MICAL2
MMP9 MRPL13 MRPS2 MSL2 MYB MYBL1 NECTIN3 NFASC NLK NMU NOC3L NOTCH2 NRGN NTRK2 NUCKS1 NUSAP1 OGFOD3 OLFM1 OXTR P2RX5 P4HB PAWR PAX6 PBK PCF11
PDE2A PDP1 PDZK1 PEA15 PEX11A PIP4K2A PKP2 PLAGL1 PLEKHF2 PLPP2 PLXNC1 PON1 PON3 PPP4R3A PRC1 PSMC3 PSTPIP2 PTDSS1 PTMS PUF60 PXMP4 RAB21 RAB40B RAD23A RAD23B
RAPGEF5 RIDA RNASE1 RNPS1 RPS6KA5 RRAS2 RUFY3 SCARB2 SCGB1D2 SCGB2A1 SCGB2A2 SDC2 SEC62 SERPINE2 SH3BGRL SIPA1L1 SIRT3 SLC16A1 SLC1A3 SLC20A2 SLC25A13 SLC25A32 SLC30A1 SLC35D1 SLC37A4
SLC38A1 SLC39A14 SLC39A6 SLC39A8 SLC75A1 SLCO1B1 SLCO1B3 SNAP29 SOCS5 SOX11 SPG21 SRSF1 STK10 SUB1 TFDP1 TFR2 TGFBI THG1L THY1 TIMM9 TM2D1 TMA16 TMEM158 TMEM176B TMT1A
TMX1 TNIK TPBG TPD52 TPD52L1 TRAPPC10 TRPS1 TSPAN5 TXNIP UBE2E1 UBE2J1 UBR7 UGT2B28 VTCN1 WASF1 WT1 ZBTB18 ZBTB20 ZNF395
